Gene list: Hepatic Compounds Predicted Lifespan-Extending GSE131868 2
Species: Mus musculus
Database: Enrichr library RNAseq Automatic GEO Signatures Mouse
Study: GSE131868
Set type: genes differentially expressed between conditions of a GEO RNA-seq study

Up-regulated or higher (250):
4930512M02Rik, 5730480H06Rik, 9930111J21Rik2, Aamdc, Abcb4, Abhd17b, Abhd18, Abi2, Acad12, Acsf2, Acsl3, Adprm, Adrb3, Agmo, Agxt, Akr1c13, Akr1c19, Alad, Aldh5a1, Alms1, Amotl2, Angel2, Angptl8, Ank, Arhgap31,
Arrdc4, Avpr1a, Bcl3, Btnl12, Cacna1d, Caps2, Ccni, Ccnl1, Cdk14, Ceacam1, Cebpa, Cep43, Ces2a, Cfap54, Chd3, Chn2, Ciapin1, Cks2, Clk1, Cnppd1, Copb2, Cpne5, Creb1, Creb3l3, Csad,
Ctdsp2, CYHR1, Cyp2d10, Cyp3a11, Cyp3a25, Cyp7a1, Dcun1d4, Dexi, Dis3l, Dsc2, Dynlt1b, Egfl7, Egr1, Lbp, Ell, Elmod3, Enpp2, Hlf, Etfrf1, F830016B08Rik, Faah, Fam169b, Fbxo31, Fbxo32, Fem1a,
Fh1, Fnbp4, Foxn2, Fzd4, Gadd45g, Gbp6, Gcgr, Gclm, Gdf15, Gls2, Gltpd2, GM10715, GM10717, GM10718, GM10719, GM10720, GM10721, GM10722, GM10800, GM10801, GM11168, Gm17132, GM17535, GM17555, GM17615,
Gm18635, Gm20708, GM21738, GM21750, GM21962, Gm37601, Gm42669, Gm42785, Gm42927, Gm43540, Gm43960, Gm44715, Gm45038, Gm6483, Gm8730, Golph3, Gpr157, H1f2, H2-Q6, Hdac5, Hsd17b13, Ift80, Imp3, Il6ra, Ip6k1,
Kansl2, Klhl7, Kmt2e, Large1, Lgr4, Lin7a, Lrig3, Lrrc3, Lsm11, Mafg, Map1lc3b, Mat1a, Max, Mgam, Mid1, Mlycd, Mme, Mthfsl, Mup2, Mup9, Nacc2, Nadk2, Nanog, Ncf2, Ndnf,
Nlrp6, Nlrx1, Nox4, Nr1i3, Nr6a1, Nudt4, Olfml3, Or51ab3, Patl1, Pbld2, Pbx1, Pdk2, Pdk4, Pggt1b, Phykpl, Pkib, Plekhb1, Pnpla2, Pp2d1, Ppara, Ppp1r15a, Prdm4, Prox1, Proz, Psg16,
Rab8a, Rab9, Rbm39, Relb, Retsat, Rhot2, Rnf125, Rnf167, Rnf225, Rnf34, Rora, Rpia, Rpl10a, Rpl19-ps11, Rsrp1, Rybp-ps, Sack1d, Scai, Sdc1, Senp3, Sik1, Sik2, Sirt1, Slc17a2, Slc22a28,
Slc22a30, Slc22a5, Slc25a11, Mup1, Slc25a36, Slc25a38, Slc27a2, Slc2a9, Slc35e2, Slc38a6, Slc7a2, Slco1a4, Smpd5, Snhg16, Srebf1, Srsf7, St6galnac2, Surf6, Susd4, Tab2, Taf5, Tbc1d17, Tbcel, Tcp11l2, Tfb2m,
Tifa, Tmcc1, Traf5, Trim59, Ttc28, Txnip, Ubb-ps, Ube2b, Ugt2b35, Uqcc6, Uri1, Usp33, Vmn1r51, Vmn2r55, Vwce, Ypel1, Zbtb2, Zbtb47, Zcchc24, Zeb1, Zfp1007, Zfp120, Zfp316, Zfp457, Zfp775

Down-regulated or lower (250):
Cyb5r1, Letmd1, Wnk1, Camk2b, Rwdd1, Mapre2, Ap2b1, Ccne1, Tpgs2, Pgs1, Arpc5, Gcnt2, Ago2, Bhmt, Zbed6, 1110004F10Rik, Selenof, Peak1, Emc4, Smim3, Lrtm1, Zfc3h1, Ppwd1, Actn1, Ankmy2,
Cdkal1, Gm21988, Samd9l, Nmi, Gm14414, Pgm1, Ca13, Top1, H2-T24, Gars1, Wdr1, Alas1, Chrnb1, Arl1, Cinp, Ap3d1, Nabp1, Cd81, Rpl27-ps3, Atg4a, Mrps22, Cenpt, Ankrd13a, Dcp2, Adam10,
Mgat5, Plod2, Psmb7, Fdps, Phtf2, Usp1, Apoo, Dnajc9, Epg5, Hectd4, Nme2, Ccdc51, Anxa2, Hacd1, Ptpn9, Dctn5, Ppp1r14b, Psat1, Pacsin2, Mthfd1l, Uhmk1, Asb8, Ccdc88a, Rps6ka3, Dclre1b,
Mrfap1, Ddx27, Adam9, Cers2, Ttll7, Tlcd3a, Trip6, Tomm40, Socs2, Psmd14, Nid1, Tmed9, Cep85, Eif2b5, Ccnc, Pfas, Pgam1, Gpatch4, Nfatc1, Plod3, Sike1, Josd2, Rnf181, Gm28040, Met,
Zfp511, Lig1, Tmod1, Bad, Lurap1l, Btc, Itga3, Tuft1, Samm50, Zmat2, Tm4sf4, Blmh, Trim30a, Tpm4, Pgk1, Dhx29, Gbp7, Lgals9, Abracl, Sema3e, Cops7a, Hmgn1, Tpm3, Anxa3, Tjap1,
Vldlr, Ehd4, Memo1, Capns1, Mcm5, Tmem9b, Trmt2a, Cast, Adgrg2, Ildr2, Arhgef3, Psmc5, Gca, Ddx1, Slc41a1, Bud23, Clic1, Ampd3, Gnptab, Itga6, Iqgap1, Fig4, Gml, Phgdh, Pygl,
Coro1c, Oxct1, Snx1, Mbd2, Vim, Arpc1b, Cystm1, Utp20, Krt8, Exosc9, Ezr, Tmem69, Rnf130, Perp, Lcn2, Tax1bp3, Tom1, Nosip, Pdk1, Mcm4, Ostf1, Cnbd2, Ercc5, Rpl19, Zfp697,
Lsm8, Cbx5, Cnih1, Samd4, Anxa4, Pdha1, Spcs3, Emc2, Chd9, Zc3h12c, Med27, Nkap, Acsl5, Imp4, Pold1, Plp2, Ndufaf1, Tnfrsf12a, Lrpprc, NAT6, Defb1, Nme1, Prmt2, Ppp2r5c, Apool,
Tuba1c, Napepld, Cd82, Rtl8a, Cenpw, Fads3, Sae1, Rrm2, Syvn1, Itgav, Pip4p2, Eno1b, Mtmr2, Gale, Map7d1, Abhd16a, Snx9, Ptpn21, Anxa5, Krt20, Ly6e, Uchl3, Rtn4, Septin7, Man1a2,
Alcam, Slc30a7, Prelid1, Prickle3, Fabp5, Tent5a, Morc4, Rnasek, Sprr1a, Tuba1b, Zw10, Irx5, Steap2, Irf7, Rala, RP24-560O24.2, Mtmr6, Eno1, Fam98a, Tcf24, Rexo2, Hpf1, B4galt6, Mien1, Ensa
